Mutations Pten Apc Tgfbr2 GSE108017 4
Mus musculus, Enrichr library RNAseq Automatic GEO Signatures Mouse

Study: GSE108017
Set type: genes differentially expressed between conditions of a GEO RNA-seq study

Up-regulated or higher (250):
Qsox1, Clic1, Tes, Vim, Kcnab2, Ttbk2, Ddit4, Lpcat4, Zyx, Sdc3, Abca9, Cd9, Junb, App, Rasgrp4, Bzw2, Erf, Glipr2, Klf13, Gch1, Lrrc8c, Tmem71, Alox5ap, Ly6c1, Frmd8,
Lrfn4, Tuba1b, C130074G19Rik, Cxcl14, Vangl1, Ankrd50, Net1, Timp2, Dennd5a, Thbs1, Col1a2, Bcl3, Pdgfc, Ptgr1, Pgk1, Gpx2, Nfasc, Pltp, Cd81, Pxdc1, Ppp2r5b, Marcks, Alox5, Mcoln3, Bspry,
Cotl1, Jpt1, Slc40a1, Tubb2a, Bgn, Clmn, Igfbp5, Bok, Oplah, Sparc, Prom1, Pea15a, Krt19, Sertad1, Il33, Rap1b, Mex3d, Slc39a8, Dusp8, Igsf9, Ttyh3, Igfbp4, AI467606, Anxa13, Adam17,
Esyt1, Cfl1, C1qtnf1, Maf, Ctsb, Stap2, Arhgef10, Cd55, Penk, Lsp1, Adam10, Cxcl16, Nyap1, Fn1, Skp2, Bcl2l14, Nectin2, Axl, Ackr1, Mgl2, Rassf4, Anxa3, Tspan8, Ehd4, Sh3bgrl3,
Cldn7, Plscr3, Ddi2, H2az1, Igfbp7, Mmp7, Tagln2, Phlda3, Folr2, Tmsb10, Lad1, Col1a1, Ecm1, Sfn, Ralb, Map7d1, Nfam1, Pak1, F13a1, Flot2, Cd34, Ptpro, Dtx4, Krt8, Shisa3,
E2f2, Eif6, Sprr2a2, Ltc4s, Mgp, Rtn4, Cyth2, Cyfip1, Col3a1, Pkm, Nipsnap3b, Syt12, Nuak1, Arrdc4, Lyz2, Ntrk2, Htr7, Ccl9, Map4k4, Septin9, Znrf1, Ccl6, Mmp15, Neurl3, Dcn,
Spns2, Kctd3, Elf3, Gm28040, Wfdc18, Hexa, Pfn1, Ly6a, Tmcc3, Tmem229b, Tpm4, Calm2, Sdc1, C1s1, Eif4g3, Capns1, Sting1, Tnfrsf12a, Agrn, Itgb1, Txnrd1, Lig1, Amot, Tfrc, Tmprss4,
Man2a2, Zfp36l2, Nbeal2, Me1, Cd44, Lrg1, Pik3r3, Emp1, Fcgrt, Eno1, Traf4, Arl8a, Adra1d, Il13ra1, Idh1, Pros1, Pclaf, Col16a1, Msn, Nek6, Cd24a, S100a10, Bak1, Gusb, Pgam1,
Lasp1, Arpc5, Pnrc1, Cfp, Sox4, Serpina3c, Elovl5, Kctd12, Tfap2c, Fam177a2, Ddx39a, Pf4, Cnn3, Emilin2, Serping1, Helz2, Mpzl1, Arpc1b, Tubb5, C3, Gpd2, Igf1, Plau, Mill2, Arhgef10l,
S100a11, Shkbp1, Relb, Cxcl13, C4b, Clu, Ucp2, Tcirg1, Tspan17, Trp53inp1, Tuba1c, Itgav, Mpzl3, Pcolce, Gm7336, Adam9, Tm6sf1, Slc43a2, Peds1, Arpc4, Ednrb, Rgs3, Matn2, Mvp, Mcm6

Down-regulated or lower (250):
0610009L18Rik, 1810010H24Rik, 3110040N11Rik, 4930431P19Rik, Abraxas2, Acad10, Acad12, Acadsb, Actr8, Adh1, Aimp1, Akr1e1, Alyref2, Ano6, Antkmt, Ap4s1, Asb16, Ate1, B3galnt2, B4galt6, Bag1, Bag4, Bambi, Bbs2, Bet1l,
Bltp3b, C1qtnf4, C87436, Ca14, Cacnb4, Carnmt1, Cdadc1, Cdk7, Cdnf, Cebpz, Cep68, Cfap68, Chchd7, Chst13, Clpp, Clpx, Cnksr3, Cox16, Creb3l2, Crebrf, Ctdsp2, Cth, Ctnnal1, Cxxc4, Cxxc5,
Cyp2b10, D3Ertd751e, Ddrgk1, Ddx50, Dennd10, Dgka, Dhx40, Dhx57, Dnajb9, Dnajc19, Dnajc28, Dnajc4, Dop1b, Dpm1, Dpm3, Dtd1, Edrf1, Eif3j1, Elmod3, Entpd4b, Erlec1, Erlin1, Eva1c, Extl1, Fam107b,
Fam114a2, Fam149a, Fam204a, Fance, Fbf1, Fbxo31, Fem1a, Fgfbp3, Ficd, Fra10ac1, Fuz, Gadd45g, Get1, Gid4, Ginm1, Glt1d1, Gm15500, Gm4631, Gm7309, Gm9095, GM9747, Golph3l, Grcc10, Gtf2h1, H2az2,
Herpud2, Hmgn5, Hsd17b8, Hspa13, Htatip2, Htatsf1, Ide, Ifrd2, Iftap, Il17d, Ip6k1, Ipmk, Isca1, Isoc2a, Jade1, Klhl21, Krtcap2, Las1l, Lrrc24, Lrriq3, Lurap1, Lyrm9, Maco1, Marchf5, Matr3,
Mbtps1, Mcrip1, Mcur1, Mettl8, Minpp1, Mlycd, Mgat2, Mms19, Mttp, Mypop, Ncoa2, Nfxl1, Noazfp, Myc, Nolc1, Nudt6, Nupr2, Odc1, Osbp, Osbpl2, Osgin1, P3h4, Paip2, Pawr, Pcmtd2,
Pde1a, Pde4dip, Pdp2, Pex39, Pgrmc1, Phf19, Phf7, Pigv, Pim3, Pitpnb, Pnpla8, Pop5, Pten, Rab27b, Rab39b, Rabac1, Rapgef4, Rbl2, Reps1, Retsat, Rftn2, Rheb, Rnf185, Rorc, Rpl11,
Rpl14, Rpl21, Rpl36a, Rpl5, Rpl9-ps7, Rprd1b, Rrbp1, Sap18, Scrn2, Scrn3, Sec62, Selenoo, Selenos, Sem1, Setdb2, Aig1, Slc20a2, Slc50a1, Slc72a1, Slx1b, Smarca2, Smc3, Smim10l1, Smim19, Snap29,
Sod1, Sp8, Spcs2, Sptssa, Ss18l2, STRA13, Sun1, Syf2, Sypl1, Tada2a, Tars3, TAZ, Tbc1d9b, Tbpl1, Tcea3, Tgfb2, Thap6, Tmem106c, Tmem115, Tmem191, Tmem248, Tmem35b, Tmem39b, Trex2, Tspan12,
Tstd1, Ttc17, Tvp23b, Tzmp1, Ube2g2, Ufc1, Ufl1, Vcf1, Vps33b, Vti1b, Xk, Yap1, Zbtb11, Zdhhc14, Zfand1, Zfp110, Zfp120, Zfp213, Zfp251, Zfp622, Zfp94, Zfyve21, Zhx1, Zrsr2-ps1, Zscan22
